# Glycyrrhizic acid_SW480

Organism: Homo sapiens
Source: Harmonizome dataset Tahoe Therapeutics Tahoe 100M Perturbation Atlas
Set type: drug perturbation
Association: gene-drug perturbation associations by differential expression of gene following drug perturbation
Measurement: gene expression by RNA-seq

Glycyrrhizic acid perturbation in SW480 cell line (Tahoe Therapeutics)

Increased expression (100):
PGK1, HSP90AA1, GBE1, RPL4, HSPA8, MYH9, ANLN, FLNA, ITPR2, FHIP1A, BHLHE40, ESYT2, WWOX, SPRED2, OGT, PTPN14, NCKAP1, PRPF8, RICTOR, EEF1G, NONO, RNF43, KDM6A, HNRNPA2B1, NPTN,
PLEC, DAND5, STIP1, BMP5, TGFBR2, CAPRIN1, HELZ, DSPP, SP3, RASSF6, EIF4G2, TEAD1, EEF1A1, WDR26, ARRDC3, STK38L, ADAM17, RAB30, CRKL, CHST11, HIVEP2, OSBPL3, UBQLN1, MGAT5, KDM4B,
RBM33, PUM2, PTBP1, FAT1, NUP58, RABGGTB, UBR4, H1-4, WAC, MIS18BP1, MED13L, DYNC1H1, MXD1, PLPP3, TBL1XR1, PRKCA, MARCHF6, CLTC, SLC35F5, KHDC4, RFWD3, PPP6R3, UBE2E2, YEATS2, MAT2A,
NFAT5, SLC6A4, PDK3, WNK1, YTHDF3, PPP3R1, UBA6, CUL3, SNX9, KDM7A, EIF4B, TENT4A, AP3S1, BRWD3, EGLN1, MAN1A1, TNRC6A, ZNRF3, USP9X, HPCAL1, BTAF1, TNNC1, VGLL4, ATXN2L, KIF18A

Decreased expression (100):
TMSB10, NKD1, PTMA, RPS6, AKAP12, EZR, RPS19, VIM, RPL35A, MAML2, SLC2A3, RPS3, TPT1, CDH13, PPFIBP1, CDK6, EIF1, ACTG1, RPL23, PABPC1, RPS13, RPS8, MT2A, DST, TPM4,
RPL26, PDE4D, ITGA6, RPL12, ENO1, RPS24, ZBTB20, LOC102724023, RPS21, RPL7A, VCL, RPLP2, TMSB4X, NPM1, RPS27A, PERP, RPL31, RPL19, ANXA2, SLC38A1, EGR1, KRT18, RPS14, PCBP2, LIMS1,
RPL32, AKAP9, SERPINE1, ZCCHC7, RPLP1, RPL36, CANX, S100A6, FTL, PIBF1, MRPS6, TPI1, PROX1, S100A10, RPL36A, CCND1, RPL11, RPL5, RPS23, PFN1, ANO1, IARS1, RPL34, ITGB4, RPS29,
RPL9, FLNB, SKAP1, P4HA1, RPL37A, RPS25, NAP1L1, OXR1, MTHFD1L, RPS11, IGFBP3, RPL35, VMP1, LUC7L3, RPL37, HSP90B1, INTS6, ARF4, RPL7, RACK1, ATRX, PATJ, RPS16, NPAS2, GMDS
